AC-49-ZR23_0.1uM
Homo sapiens, Harmonizome dataset NIBR DRUG-seq U2OS MoA Box Gene Expression Profiles

Dose=0.1uM, SB 206553, 5-HT2C Antagonists;5-HT1A Receptor Partial Agonists;5-HT2B Antagonists targeting HTR1A, HTR2B, HTR2C (Novartis, 5163)

Link: https://pubchem.ncbi.nlm.nih.gov/compound/5163
Set type: drug perturbation
Association: gene-drug perturbation associations by differential expression of gene following drug perturbation
Measurement: gene expression by RNA-seq

Increased expression (32):
SNRPD2 TUBB6 TRMT112 GLS2 SH3BGRL3 RPS18 C19orf33 RPS2 YBX3 APLF TIMM8B TAGLN2 LAS1L ACTN1 TARDBP RPS14 SF3B6 FSCN1 KRT18 PPP1R14B EEF2 TEAD4 MRPL3 FTL MYL2
ECI1 SNU13 PPIF MT1E AHCY FLNA RACK1

Decreased expression (91):
C12orf57, LGALS1, RPS5, RPS3, RPL18, COX8A, NDUFA11, RPS29, KRT17, LAMTOR4, PHPT1, RPS16, ATOX1, UQCR11, UBB, ANAPC11, LSM7, RPS9, PTRHD1, COX5B, FAU, DPM3, RPS15, TNNI3, MYL6,
DDIT4, ATP5MC1, MRPL14, UBC, TMEM258, RPL34, RPS28, MAGED1, FES, ELOB, A1BG, MVP, RPL37A, RPS17, RPL30, CCDC167, VPS28, POLR2L, SMOX, RPS21, ZNF90, CCT7, TMSB4X, UQCRQ, SRSF4,
CXCL14, UBA52, GOLGB1, COXFA4, ROMO1, SSR4, RPS27, COX7A2, ETHE1, DTYMK, UBE2C, KRT10, RPL18A, GSN, RPS11, NAA38, EIF3B, C5orf46, ZFPL1, RPL27, PHLDA3, MMP9, RGS12, PDXK, NDUFA13,
FOXP1, RPL10A, CLTA, ZNHIT1, CAMK2G, WNT11, BCAP31, RPS27A, PPP5C, CENPM, CRYAB, RPL38, UBXN1, MAP3K6, SF3B5, ATP5PO
